Set: Pockets periodontitis periodontal health expressed, PMC5473847 (Table3)
Species: Homo sapiens
Database: Enrichr library Table Mining of CRISPR Studies
Study: PMC5473847
Set type: hits from tables of published CRISPR screens

Genes (10):
- ANKRD30BL (ankyrin repeat domain 30B like)
- ATAD2 (ATPase family AAA domain containing 2)
- FTL (ferritin light chain)
- HMGB1P10 (high mobility group box 1 pseudogene 10)
- NPM1P24 (nucleophosmin 1 pseudogene 24)
- NPM1P31 (nucleophosmin 1 pseudogene 31)
- NPM1P35 (nucleophosmin 1 pseudogene 35)
- NPM1P4 (nucleophosmin 1 pseudogene 4)
- RNA18SP2 (RNA, 18S ribosomal pseudogene 2)
- SSR4 (signal sequence receptor subunit 4)
